Organism: Homo sapiens
Source: Enrichr library LINCS L1000 Chem Pert
Set type: genes differentially expressed after treatment with a drug or compound
Resource: https://clue.io/

Up-regulated or higher (109):
- ACTG1 (actin gamma 1)
- SNCA (synuclein alpha)
- CARMIL1 (capping protein regulator and myosin 1 linker 1)
- DDB1 (damage specific DNA binding protein 1)
- CACNG5 (calcium voltage-gated channel auxiliary subunit gamma 5)
- NOS3 (nitric oxide synthase 3)
- CLCNKB (chloride voltage-gated channel Kb)
- NOX4 (NADPH oxidase 4)
- DHX38 (DEAH-box helicase 38)
- CCL25 (C-C motif chemokine ligand 25)
- CBLL1 (Cbl proto-oncogene like 1)
- ATP1A1 (ATPase Na+/K+ transporting subunit alpha 1)
- ST3GAL6 (ST3 beta-galactoside alpha-2,3-sialyltransferase 6)
- XBP1 (X-box binding protein 1)
- HSD17B11 (hydroxysteroid 17-beta dehydrogenase 11)
- AMDHD2 (amidohydrolase domain containing 2)
- LAP3 (leucine aminopeptidase 3)
- HEMK1 (HemK methyltransferase 1, mitochondrial release factors N(5)-glutamine)
- ASRGL1 (asparaginase and isoaspartyl peptidase 1)
- CAPN10 (calpain 10)
- TCERG1 (transcription elongation regulator 1)
- AP2S1 (adaptor related protein complex 2 subunit sigma 1)
- POLE2 (DNA polymerase epsilon 2, accessory subunit)
- FBXL12 (F-box and leucine rich repeat protein 12)
- NXT1 (nuclear transport factor 2 like export factor 1)
- LINC03124 (long independently transcribed non-coding RNA 3124)
- DGCR6L (DiGeorge syndrome critical region gene 6 like)
- EZH2 (enhancer of zeste 2 polycomb repressive complex 2 subunit)
- ARL4A (ARF like GTPase 4A)
- ELAVL2 (ELAV like RNA binding protein 2)
- GZMA (granzyme A)
- BCLAF1 (BCL2 associated transcription factor 1)
- UTP14A (UTP14A small subunit processome component)
- ITGA4 (integrin subunit alpha 4)
- ACSF2 (acyl-CoA synthetase family member 2)
- AAGAB (alpha and gamma adaptin binding protein)
- PMP22 (peripheral myelin protein 22)
- RASA1 (RAS p21 protein activator 1)
- ADCY2 (adenylate cyclase 2)
- COL1A1 (collagen type I alpha 1 chain)
- GREM2 (gremlin 2, DAN family BMP antagonist)
- CTBP2 (C-terminal binding protein 2)
- DLEC1 (DLEC1 cilia and flagella associated protein)
- CDK10 (cyclin dependent kinase 10)
- NR1H2 (nuclear receptor subfamily 1 group H member 2)
- B9D2 (B9 domain containing 2)
- CCDC177 (coiled-coil domain containing 177)
- ARSD (arylsulfatase D)
- COPZ2 (coat protein complex I subunit zeta 2)
- CEP72 (centrosomal protein 72)
- DDB2 (damage specific DNA binding protein 2)
- C11orf71 (chromosome 11 open reading frame 71)
- CEP76 (centrosomal protein 76)
- CDH3 (cadherin 3)
- DDX31 (DEAD-box helicase 31)
- SLC25A13 (solute carrier family 25 member 13)
- CHD8 (chromodomain helicase DNA binding protein 8)
- EPS8 (EGFR pathway substrate 8, signaling adaptor)
- DPT (dermatopontin)
- NR2F6 (nuclear receptor subfamily 2 group F member 6)
- CA4 (carbonic anhydrase 4)
- RC3H2 (ring finger and CCCH-type domains 2)
- ADAP2 (ArfGAP with dual PH domains 2)
- UBE2C (ubiquitin conjugating enzyme E2 C)
- PRCP (prolylcarboxypeptidase)
- ADH5 (alcohol dehydrogenase 5 (class III), chi polypeptide)
- BAX (BCL2 associated X, apoptosis regulator)
- SOS2 (SOS Ras/Rho guanine nucleotide exchange factor 2)
- SYK (spleen associated tyrosine kinase)
- STXBP1 (syntaxin binding protein 1)
- ZNF287 (zinc finger protein 287)
- APOE (apolipoprotein E)
- ENC1 (ectodermal-neural cortex 1)
- HOMER2 (homer scaffold protein 2)
- ARID5B (AT-rich interaction domain 5B)
- NPRL3 (NPR3 like, GATOR1 complex subunit)
- SLC5A6 (solute carrier family 5 member 6)
- ITGB3 (integrin subunit beta 3)
- KRT10 (keratin 10)
- CCDC59 (coiled-coil domain containing 59)
- RARB (retinoic acid receptor beta)
- DDIT4 (DNA damage inducible transcript 4)
- MPC2 (mitochondrial pyruvate carrier 2)
- HDAC6 (histone deacetylase 6)
- ZWINT (ZW10 interacting kinetochore protein)
- CLDN7 (claudin 7)
- ABCA5 (ATP binding cassette subfamily A member 5)
- NRG1 (neuregulin 1)
- ECEL1 (endothelin converting enzyme like 1)
- CEP57 (centrosomal protein 57)
- PMPCA (peptidase, mitochondrial processing subunit alpha)
- EMX1 (empty spiracles homeobox 1)
- CPS1 (carbamoyl-phosphate synthase 1)
- CNOT8 (CCR4-NOT transcription complex subunit 8)
- UBQLN2 (ubiquilin 2)
- NPBWR2 (neuropeptides B and W receptor 2)
- ASB4 (ankyrin repeat and SOCS box containing 4)
- ARHGAP35 (Rho GTPase activating protein 35)
- MNAT1 (MNAT1 component of CDK activating kinase)
- CCR9 (C-C motif chemokine receptor 9)
- TAF4 (TATA-box binding protein associated factor 4)
- MVB12B (multivesicular body subunit 12B)
- PNLIPRP2 (pancreatic lipase related protein 2 (gene/pseudogene))
- DYNC2LI1 (dynein cytoplasmic 2 light intermediate chain 1)
- NFIB (nuclear factor I B)
- C6orf47 (chromosome 6 open reading frame 47)
- RIPOR1 (RHO family interacting cell polarization regulator 1)
- TRIM13 (tripartite motif containing 13)
- HNF4G (hepatocyte nuclear factor 4 gamma)

Down-regulated or lower (82):
- AGPAT3 (1-acylglycerol-3-phosphate O-acyltransferase 3)
- AGPAT4 (1-acylglycerol-3-phosphate O-acyltransferase 4)
- AHNAK (AHNAK nucleoprotein)
- AJAP1 (adherens junctions associated protein 1)
- APAF1 (apoptotic peptidase activating factor 1)
- APPBP2 (amyloid beta precursor protein binding protein 2)
- ARHGDIB (Rho GDP dissociation inhibitor beta)
- ARHGEF40 (Rho guanine nucleotide exchange factor 40)
- ARMC9 (armadillo repeat containing 9)
- ASB1 (ankyrin repeat and SOCS box containing 1)
- ASB8 (ankyrin repeat and SOCS box containing 8)
- ATP2B1 (ATPase plasma membrane Ca2+ transporting 1)
- ATP5MJ (ATP synthase membrane subunit j)
- ATP8B4 (ATPase phospholipid transporting 8B4 (putative))
- BTN3A1 (butyrophilin subfamily 3 member A1)
- C2CD2 (C2 calcium dependent domain containing 2)
- CD47 (CD47 molecule)
- CD68 (CD68 molecule)
- CD84 (CD84 molecule)
- CDC16 (cell division cycle 16)
- CDH18 (cadherin 18)
- CDKL5 (cyclin dependent kinase like 5)
- CDT1 (chromatin licensing and DNA replication factor 1)
- CEND1 (cell cycle exit and neuronal differentiation 1)
- CEP135 (centrosomal protein 135)
- CES3 (carboxylesterase 3)
- CHIC2 (cysteine rich hydrophobic domain 2)
- CIC (capicua transcriptional repressor)
- CNIH1 (cornichon family member 1)
- COL4A6 (collagen type IV alpha 6 chain)
- COL5A1 (collagen type V alpha 1 chain)
- COPB2 (coat protein complex I subunit beta 2)
- CTRB2 (chymotrypsinogen B2)
- CYP2D6 (cytochrome P450 family 2 subfamily D member 6 (gene/pseudogene))
- DAXX (death domain associated protein)
- DBN1 (drebrin 1)
- DDX27 (DEAD-box helicase 27)
- DEGS1 (delta 4-desaturase, sphingolipid 1)
- DLX4 (distal-less homeobox 4)
- DUSP3 (dual specificity phosphatase 3)
- EGFR (epidermal growth factor receptor)
- EIF4G1 (eukaryotic translation initiation factor 4 gamma 1)
- ELMO1 (engulfment and cell motility 1)
- ESRRA (estrogen related receptor alpha)
- FERMT2 (FERM domain containing kindlin 2)
- FUBP1 (far upstream element binding protein 1)
- FXYD7 (FXYD domain containing ion transport regulator 7)
- GFI1B (growth factor independent 1B transcriptional repressor)
- GMPR2 (guanosine monophosphate reductase 2)
- GPATCH3 (G-patch domain containing 3)
- GPLD1 (glycosylphosphatidylinositol specific phospholipase D1)
- GPR25 (G protein-coupled receptor 25)
- GRIN1 (glutamate ionotropic receptor NMDA type subunit 1)
- GRK3 (G protein-coupled receptor kinase 3)
- GSTA1 (glutathione S-transferase alpha 1)
- GTF2A1 (general transcription factor IIA subunit 1)
- H2AC8 (H2A clustered histone 8)
- H2AZ2 (H2A.Z variant histone 2)
- HGF (hepatocyte growth factor)
- HOXA11 (homeobox A11)
- HROB (homologous recombination factor with OB-fold)
- ITCH (itchy E3 ubiquitin protein ligase)
- LAGE3 (L antigen family member 3)
- LSR (lipolysis stimulated lipoprotein receptor)
- MTA1 (metastasis associated 1)
- MYL9 (myosin light chain 9)
- NENF (neudesin neurotrophic factor)
- OXCT1 (3-oxoacid CoA-transferase 1)
- PHGDH (phosphoglycerate dehydrogenase)
- PRUNE1 (prune exopolyphosphatase 1)
- PSME2 (proteasome activator subunit 2)
- RPN1 (ribophorin I)
- STAT5B (signal transducer and activator of transcription 5B)
- TEAD3 (TEA domain transcription factor 3)
- TFDP1 (transcription factor Dp-1)
- ZC2HC1C (zinc finger C2HC-type containing 1C)
- ZNF783 (zinc finger protein 783)
- ZNF787 (zinc finger protein 787)
- ZNF79 (zinc finger protein 79)
- ZNHIT2 (zinc finger HIT-type containing 2)
- ZNHIT3 (zinc finger HIT-type containing 3)
- ZNHIT6 (zinc finger HIT-type containing 6)

Set: CPC006 A549 6H-BRD-K28907958-11.1
